# NRBP1

Organism: Homo sapiens
Source: Enrichr library LINCS L1000 CRISPR KO Consensus Sigs
Set type: genes differentially expressed after knockdown, knockout, mutation or overexpression of the named gene
Resource: https://maayanlab.cloud/sigcom-lincs/#/Download

Up-regulated or higher (245):
ABCA1, ABCA8, ABHD6, ACKR3, ACTA1, ADH1B, ADIPOQ, ADIRF, AKAP12, AKR1B10, AKR1C1, AKR1C2, AKR1C3, ALDH3A1, ALDH9A1, AMPD3, ANKRD10, APOD, AQP3, ARGLU1, ARHGAP12, ARHGAP29, ARMCX1, ARMCX2, ASNS,
AZGP1, BASP1, BCL2A1, BEX1, BHLHE41, BIRC3, BTG1, BTG2, C1S, CA2, CAPN3, CAPNS1, CAV1, CAV2, CCDC92, CCL20, CCNG2, CD58, CDK14, CDKN1A, CEACAM6, CEBPB, CEMIP, CFB, CFI,
CHD9, CHL1, CHST15, CITED2, CLDND1, CLU, COG7, COL15A1, COL1A2, COL4A5, COL7A1, COL9A3, CREG1, CRYAB, CRYBG1, CSF2RB, CSTA, CTSS, CXCL10, CXCL11, CXCL8, CYP4B1, DCN, DDIT4, DEFB1,
DHRS2, DMD, DMTF1, DMXL2, DNAJB9, DST, EFNA1, EIF5A, F3, FABP4, FCGBP, FGF13, FMOD, FOXN3, FRZB, FXYD3, G0S2, GAS1, GATA2, GATM, GEM, GLA, GLRX, GNE, GOLGA8A,
GOLGA8H, GPX2, GPX3, GRB10, GREM1, GSAP, HBP1, HSD17B4, HSPB8, IFI16, IFI27, IL1RN, IL6, IRF1, IRS1, IRS2, ITFG1, ITIH5, JCHAIN, JUNB, KANK1, KCNK1, KCTD12, KDSR, KLF4,
KMO, KRT15, KYNU, LAMA2, LCN2, LGALS3BP, LHFPL6, LITAF, LMO2, LPXN, LY96, LYPD3, MAF, MAFB, MAGED2, MBNL2, MCUR1, MFSD1, MGLL, MGP, MUC5B, MVP, NAMPT, NCK1, NPY1R,
NR0B1, NR4A2, NT5E, OPN3, PALMD, PAPSS1, PBX1, PBX3, PDE4DIP, PDZD2, PEG3, PGD, PJA2, PLA2G2A, PNISR, PNMA2, PNRC1, POLD4, POU2AF1, PPP1R3C, RAB2A, RAP2A, RARRES1, RFX5, RGS1,
RGS5, ROBO1, RRAD, RSRP1, RTN1, S100A11, S100A4, S100A9, S100P, SCEL, SCPEP1, SERPINA1, SERPINA5, SERPINB1, SERPINB2, SERPINB3, SERPINB5, SERPINB9, SERPINE2, SGK1, SH3BP4, SHTN1, SIK1, SLAMF7, SLC2A10,
SLC38A2, SLPI, SOD2, SORBS1, SOX11, SOX9, SPRY2, SQSTM1, SSPN, ST6GAL1, STAR, TACSTD2, TARBP1, TBC1D9, TCN1, TF, TFPI, TGIF1, TIMM17B, TKTL1, TM4SF1, TMEM45A, TMEM59, TNFAIP2, TNFAIP8,
TNFSF10, TOB1, TOR1A, TPBG, TRIM29, TRIP6, TSC22D1, TSPAN8, TSPO, TTN, UGDH, VAT1, WBP1L, WNT5A, YPEL5, ZEB2, ZHX2, ZIC1, ZNF395, ZNF706

Down-regulated or lower (247):
CDKN3 SNRPA GALNT3 RRP7A TXNDC9 POLR2L KIFC1 HMGB3 RRM1 AIMP1 ASCL1 RANBP1 BTG3 PNMA8A CCDC86 HERC5 GINS2 SPINK2 PRKD3 ATP5MG EEF1D NUP107 DNTT CD320 GLB1L2
BNIP3 CCDC85B NOL11 FAR2 CIT CCN2 BTNL8 CELF1 RRP15 RPA3 MYBL2 KIF14 IGHMBP2 HAVCR1 MAST2 SUV39H1 SPA17 CEP55 MCM6 AURKB AMD1 MSH6 CCT4 SPC25 SSRP1
KIF4A KIF15 SF3A2 GSTO1 ZBTB18 ZNF544 USP7 CYB561 THBS1 LIPT1 NINJ2 POLR1D SMYD3 NUCKS1 PIK3R1 PIMREG IL13RA2 GLS RFC3 SMURF2 TMEM109 CENPE SLC47A1 COPS3 GAPDH
LY6E LRPPRC GTSE1 BUB1 FOXM1 POLR2D POLR3K NCAPD3 TFCP2L1 CDC45 TPRKB SORL1 PTK7 LAPTM4B LAMP5 TFAM MFHAS1 UTP20 EIF3B SNAP29 LMNB2 NCAPH CADM1 ALDH1A2 RNASEH2B
CCDC59 RPS4Y1 COTL1 TMPO ABCB1 MICAL2 PRPF4 HEATR1 C1D PUS3 PDGFC BOP1 GSTT2 TIMCC TIMM22 PRPF19 CKAP5 KDELR3 CD2 PRC1 PUF60 KIF20A IMP4 AGO1 MRPL42
GOLM1 SH3TC1 SNRPG PIGZ NKX2-1 SPINT2 LAMP3 RPIA TRIP13 SNRPD1 NEK2 DHCR7 TSN DACH1 LIMS1 FASTKD2 MRPS12 OLA1 KIF18B SNX11 SMARCB1 SNRPF DLGAP5 RHOB HNRNPA3
ORC4 CENPF TSPYL5 ARG2 PAK1IP1 IL12RB2 NUSAP1 ZNF274 EIF4G1 CUX1 RNPS1 LAPTM5 SUPV3L1 PAK1 AXIN1 PCP4 NPR3 RBP1 HELLS RAN GALNT6 CCDC47 HPRT1 LMOD1 TIMM9
EPCAM CKB LMO3 BCAM SMTN NAT10 SLC26A2 CENPU NDNF SF3A3 GRSF1 MAP7 CCNF KRR1 GOLIM4 BIRC5 SNRNP200 GNA11 ALDOC NUP155 HOXA5 TRAPPC3 PGC PLIN2 TBL1X
TAGLN EIF5B SYT1 NPY PHACTR2 CTPS1 GAL IFIT1 CHMP3 CDC20 NPM3 HEPH PECR FASTKD5 HAT1 WT1 DRG1 TMEM106C MAPK9 SPAG16 NMT2 AP3M2 MRPL35 TACC3 SFPQ
FKBP14 ANGPT1 UBE2S ZW10 MRPL16 TMEM185B CCN1 ASMTL ITGBL1 SLIT3 TMEM204 MAPKAPK3 ATP10A HSF1 GLO1 HMMR SEH1L BRD4 RFC5 CDC42EP3 GCNT1 AMPH
